Set: desoxycortone-6476
Species: Homo sapiens
Database: Harmonizome dataset CMAP Signatures of Differentially Expressed Genes for Small Molecules
Set type: small molecule perturbation
Association: gene-small molecule associations by differential expression of gene following small molecule perturbation
Measurement: gene expression by microarray

Increased expression (99):
- ACHE (acetylcholinesterase (Yt blood group))
- ACSBG2 (acyl-CoA synthetase bubblegum family member 2)
- ACTG2 (actin gamma 2, smooth muscle)
- ADCK2 (aarF domain containing kinase 2)
- ADORA1 (adenosine A1 receptor)
- AIM2 (absent in melanoma 2)
- ANXA2P3 (annexin A2 pseudogene 3)
- ARMCX4 (armadillo repeat containing X-linked 4)
- ATP10B (ATPase phospholipid transporting 10B (putative))
- ATP2B2 (ATPase plasma membrane Ca2+ transporting 2)
- BBS9 (Bardet-Biedl syndrome 9)
- C19orf73 (chromosome 19 open reading frame 73)
- C2 (complement C2)
- CASP1 (caspase 1)
- CCKAR (cholecystokinin A receptor)
- CDK3 (cyclin dependent kinase 3)
- CEBPE (CCAAT enhancer binding protein epsilon)
- CMKLR2 (chemerin chemokine-like receptor 2)
- COA1 (cytochrome c oxidase assembly factor 1)
- COL8A1 (collagen type VIII alpha 1 chain)
- CORO2B (coronin 2B)
- CSNK1G1 (casein kinase 1 gamma 1)
- CUZD1 (CUB and zona pellucida like domains 1)
- CYP2B7P (cytochrome P450 family 2 subfamily B member 7, pseudogene)
- CYP4B1 (cytochrome P450 family 4 subfamily B member 1)
- DUSP10 (dual specificity phosphatase 10)
- EPAS1 (endothelial PAS domain protein 1)
- EXT1 (exostosin glycosyltransferase 1)
- FAM76A (family with sequence similarity 76 member A)
- FAXDC2 (fatty acid hydroxylase domain containing 2)
- FGF3 (fibroblast growth factor 3)
- FKBP10 (FKBP prolyl isomerase 10)
- FNTB (farnesyltransferase, CAAX box, subunit beta)
- GJA4 (gap junction protein alpha 4)
- GPLD1 (glycosylphosphatidylinositol specific phospholipase D1)
- GRM7 (glutamate metabotropic receptor 7)
- GSK3A (glycogen synthase kinase 3 alpha)
- GSPT1 (G1 to S phase transition 1)
- GSTCD (glutathione S-transferase C-terminal domain containing)
- H2AC4 (H2A clustered histone 4)
- HOXB5 (homeobox B5)
- ICA1 (islet cell autoantigen 1)
- IGF2BP3 (insulin like growth factor 2 mRNA binding protein 3)
- ISG20L2 (interferon stimulated exonuclease gene 20 like 2)
- KCNH6 (potassium voltage-gated channel subfamily H member 6)
- KCNIP1 (potassium voltage-gated channel interacting protein 1)
- KMT5A (lysine methyltransferase 5A)
- LIMK1 (LIM domain kinase 1)
- LIN7A (lin-7 cell polarity scaffold A)
- LPAR3 (lysophosphatidic acid receptor 3)
- LRRC8B (leucine rich repeat containing 8 VRAC subunit B)
- LY6G6C (lymphocyte antigen 6 family member G6C)
- MC2R (melanocortin 2 receptor)
- MCTP2 (multiple C2 and transmembrane domain containing 2)
- MECOM (MDS1 and EVI1 complex locus)
- MEF2C (myocyte enhancer factor 2C)
- MXRA5 (matrix remodeling associated 5)
- MYLK (myosin light chain kinase)
- MYOZ3 (myozenin 3)
- NAA80 (N-alpha-acetyltransferase 80, NatH catalytic subunit)
- NDRG2 (NDRG family member 2)
- NEURL1 (neuralized E3 ubiquitin protein ligase 1)
- NEUROD4 (neuronal differentiation 4)
- NRP2 (neuropilin 2)
- NSD2 (nuclear receptor binding SET domain protein 2)
- NSD3 (nuclear receptor binding SET domain protein 3)
- ONECUT2 (one cut homeobox 2)
- PAPPA2 (pappalysin 2)
- PARVA (parvin alpha)
- PDLIM3 (PDZ and LIM domain 3)
- PLCB1 (phospholipase C beta 1)
- PLCE1 (phospholipase C epsilon 1)
- PLCH1 (phospholipase C eta 1)
- PLCL2 (phospholipase C like 2)
- PPP4R3A (protein phosphatase 4 regulatory subunit 3A)
- RAB11B (RAB11B, member RAS oncogene family)
- RAB35 (RAB35, member RAS oncogene family)
- RAC2 (Rac family small GTPase 2)
- RIN3 (Ras and Rab interactor 3)
- RRBP1 (ribosome binding protein 1)
- RTN2 (reticulon 2)
- SCAPER (S-phase cyclin A associated protein in the ER)
- SGCE (sarcoglycan epsilon)
- SLC14A2 (solute carrier family 14 member 2)
- SLC1A4 (solute carrier family 1 member 4)
- SLC4A4 (solute carrier family 4 member 4)
- SNTA1 (syntrophin alpha 1)
- SPRED2 (sprouty related EVH1 domain containing 2)
- SVIL (supervillin)
- TACC1 (transforming acidic coiled-coil containing protein 1)
- TCP11L1 (t-complex 11 like 1)
- TMX4 (thioredoxin related transmembrane protein 4)
- TNFRSF25 (TNF receptor superfamily member 25)
- TRO (trophinin)
- TRPC3 (transient receptor potential cation channel subfamily C member 3)
- TTLL4 (tubulin tyrosine ligase like 4)
- WIPF1 (WAS/WASL interacting protein family member 1)
- ZFP36L2 (ZFP36 like 2 zinc finger CCCH-type)
- ZNF384 (zinc finger protein 384)

Decreased expression (97):
- A4GALT (alpha 1,4-galactosyltransferase (P1PK blood group))
- ABCC2 (ATP binding cassette subfamily C member 2)
- ABL2 (ABL proto-oncogene 2, non-receptor tyrosine kinase)
- ACIN1 (apoptotic chromatin condensation inducer 1)
- ACSF2 (acyl-CoA synthetase family member 2)
- ADAM15 (ADAM metallopeptidase domain 15)
- AFAP1 (actin filament associated protein 1)
- APOLD1 (apolipoprotein L domain containing 1)
- ARHGEF28 (Rho guanine nucleotide exchange factor 28)
- ARMCX2 (armadillo repeat containing X-linked 2)
- ASPN (asporin)
- BBC3 (BCL2 binding component 3)
- BCL2L2 (BCL2 like 2)
- BCL7C (BAF chromatin remodeling complex subunit BCL7C)
- C5AR2 (complement C5a receptor 2)
- CCDC85C (coiled-coil domain containing 85C)
- CCDC9 (coiled-coil domain containing 9)
- CCP110 (centriolar coiled-coil protein 110)
- CD79A (CD79a molecule)
- CD83 (CD83 molecule)
- CDK20 (cyclin dependent kinase 20)
- CEL (carboxyl ester lipase)
- CEMIP2 (cell migration inducing hyaluronidase 2)
- CHRM3 (cholinergic receptor muscarinic 3)
- CLDN17 (claudin 17)
- CPSF7 (cleavage and polyadenylation specific factor 7)
- CXADR (CXADR cell adhesion molecule)
- DNAJA4 (DnaJ heat shock protein family (Hsp40) member A4)
- DRD1 (dopamine receptor D1)
- ELSPBP1 (epididymal sperm binding protein 1)
- EN2 (engrailed homeobox 2)
- ESRP2 (epithelial splicing regulatory protein 2)
- FAABTP (fatty acid amide binding transmembrane protein)
- FSTL3 (follistatin like 3)
- FURIN (furin, paired basic amino acid cleaving enzyme)
- GABPA (GA binding protein transcription factor subunit alpha)
- GNG7 (G protein subunit gamma 7)
- GPC3 (glypican 3)
- GPR87 (G protein-coupled receptor 87)
- GUSBP3 (GUSB pseudogene 3)
- H2AC16 (H2A clustered histone 16)
- H2BC4 (H2B clustered histone 4)
- H4C4 (H4 clustered histone 4)
- HOXC4 (homeobox C4)
- HP1BP3 (heterochromatin protein 1 binding protein 3)
- IL12RB1 (interleukin 12 receptor subunit beta 1)
- IPO8 (importin 8)
- IRF1 (interferon regulatory factor 1)
- LAX1 (lymphocyte transmembrane adaptor 1)
- LGALS3 (galectin 3)
- LMO2 (LIM domain only 2)
- LOXL3 (lysyl oxidase like 3)
- LRRC61 (leucine rich repeat containing 61)
- LYRM9 (LYR motif containing 9)
- MC1R (melanocortin 1 receptor)
- MED22 (mediator complex subunit 22)
- METTL16 (methyltransferase 16, RNA N6-adenosine)
- MTERF4 (mitochondrial transcription termination factor 4)
- MVP (major vault protein)
- NELL2 (neural EGFL like 2)
- NPTX1 (neuronal pentraxin 1)
- OVGP1 (oviductal glycoprotein 1)
- PCDHB8 (protocadherin beta 8)
- PHEX (phosphate regulating endopeptidase X-linked)
- POLR3K (RNA polymerase III subunit K)
- PRDM14 (PR/SET domain 14)
- PRMT7 (protein arginine methyltransferase 7)
- RAPSN (receptor associated protein of the synapse)
- RCBTB2 (RCC1 and BTB domain containing protein 2)
- RNASEL (ribonuclease L)
- RNF121 (ring finger protein 121)
- SEMA4D (semaphorin 4D)
- SGTA (small glutamine rich tetratricopeptide repeat co-chaperone alpha)
- SIDT1 (SID1 transmembrane family member 1)
- SLC22A5 (solute carrier family 22 member 5)
- SMA4
- STON1 (stonin 1)
- SUZ12P1 (SUZ12 pseudogene 1)
- TEAD3 (TEA domain transcription factor 3)
- TFAP4 (transcription factor AP-4)
- TGFB1I1 (transforming growth factor beta 1 induced transcript 1)
- TMEM158 (transmembrane protein 158)
- TMEM183A (transmembrane protein 183A)
- TMPRSS3 (transmembrane serine protease 3)
- TMPRSS4 (transmembrane serine protease 4)
- TRIM45 (tripartite motif containing 45)
- TRIM66 (tripartite motif containing 66)
- TTLL1 (TTL family tubulin polyglutamylase complex subunit L1)
- TUBA3C (tubulin alpha 3c)
- UBQLN4 (ubiquilin 4)
- URM1 (ubiquitin related modifier 1)
- VPS33A (VPS33A core subunit of CORVET and HOPS complexes)
- WDR25 (WD repeat domain 25)
- WDR62 (WD repeat domain 62)
- ZMAT5 (zinc finger matrin-type 5)
- ZNF747 (zinc finger protein 747)
- ZNF862 (zinc finger protein 862)
